Gene list: cisplatin homo sapiens gpl6883 gse47980 chdir
Species: Homo sapiens
Database: Enrichr library Drug Perturbations from GEO 2014
Study: GSE47980
Set type: genes differentially expressed after treatment with a drug or compound
Resource: http://www.ncbi.nlm.nih.gov/geo/

Up-regulated or higher (237):
SEC22B, CFL1, CD248, RNASEH1, PEA15, SS18L2, POLR2A, KLHL21, RPL4, RPS15A, HSBP1, MC1R, RPLP2, DYNLL1, NXF1, SHMT2, NDUFB2, TUBB, ZNF503, PRPF4, ZNHIT3, SELENOS, ZNF207, MYL6, RRAGD,
SOWAHC, GAR1, RPS17, HNRNPL, ATP5F1EP2, ATP6V1E1, BRF2, KCTD5, RPA2, QDPR, SRF, COMMD6, MED10, RXYLT1, ATP5MF, CTSB, ATP6V0B, ALDH9A1, RYBP, PELO, HPS6, XTBD1, HSPA8, ENO1, MYADM,
TOMM40, AKIRIN1, TAGLN, SRRM1, SRSF4, HBEGF, PUS1, DYRK2, SUMF2, TMEM158, ROMO1, RAB32, GNG11, MIEF1, F2R, RACK1, PITHD1, CENPV, EBNA1BP2, NQO1, NOP2, H2AZ1, SRRT, MAT2A, RPL30,
SDC4, RPL8, CASP2, HMOX1, ACTB, NAA20, BRD2, MCM4, SLC20A1, RPL36, IMP3, RBM22, SCO2, GADD45A, MTCH1, GEMIN4, PSMD7, SQSTM1, RPLP1, RPS29, UBB, NDUFA8, EIF1, CEBPB, SNRPF,
NOP10, RPL19, LSM1, ILF2, AEN, NCOA4, SRSF6, MCM7, MIF, SF3B4, RHBDD2, RWDD1, TAF15, SRXN1, ASNSD1, PRDX1, POLR2F, CDKN1A, PSMB3, PKM, RPL7L1, PLIN2, S100A4, RPL18, DNAJA1,
ODC1, EIF4A3, ACTA2, NBL1, DFFA, EIF4A2, BRD9, TPM2, TOB1, C19orf48P, DYNLT1, DDX3X, RUNX3, TKT, UBC, CNN3, ATOX1, ALKBH5, IMP4, TALDO1, TMSB10, CLCN7, RPS2, PSMA1, AAR2,
HNRNPAB, GID8, UQCRQ, RO60, CAVIN1, RPL27, TFAM, IFI6, COXFA4, UBA52, IRX3, RSL1D1, POGK, ORC6, LGALS1, EIF4G1, ZNF581, ID3, RRM1, CDCA7, BANF1, CALM1, RPS16, RAB5IF, CTSL,
ZFAND2A, EIF4G2, ALDOA, NDUFA1, ATF4, CCDC59, FAM53C, NME1, E2F2, MLANA, EIF3B, LMNB2, MT1X, GNPDA1, CIB1, ACOT7, BCL2L13, SRSF2, YWHAH, SNRPB, EEF1A1, DUSP3, SERTAD1, NT5C3A, RPL10A,
TXNRD1, TXLNA, ZNF689, RPP21, GLA, MSX1, CRKL, TLCD3A, TIMM22, STC2, MFGE8, GSTO1, EMP1, PMEL, CLIC1, FEM1A, LITAF, SRPRB, SF3B5, SNX3, POLE4, DNAJC9, TRIB1, SRSF5, GHITM,
BIRC7, FAM217B, FSCN1, CDCA5, POLE3, CDC37, PSMB6, UTP14A, CCNI, SLC39A1, CDC25A, RPS4X

Down-regulated or lower (301):
AARS1, ABR, ACACA, ACOT7, ACSL3, ACTB, ACTG1, ADD1, ADD3, ADSL, AGPS, AHCY, AHNAK, ALDH7A1, AMZ2, ANKS1A, ANP32B, ANXA2, ANXA5, AP2S1, AP3B1, APP, ARHGEF2, ARID3A, ARPC1A,
ARPC3, ATP1A1, ATP1B3, ATP2A2, ATP2B4, ATP2C1, ATP5F1A, ATP5F1B, ATP5MC2, ATP6V1B2, ATP9A, ATRAID, ATXN2, AURKA, BBX, BEX3, CABLES1, CADM1, CAP1, CAPN3, CARM1, CAV1, CCR6, CCT3, CCT8,
CD151, CDC20, CDC25B, CDCA8, CDK2, CDK6, CENPA, CENPF, CKAP2L, CKAP5, CLSTN1, CMIP, CMTM7, COP1, COPB2, COX4I1, COX8A, CREB3L2, CSE1L, CSNK1E, CSNK2B, CSTB, CTNNBL1, CTSC, CXCL8,
CYC1, CYGB, CYSTM1, DAG1, DCAF7, DCBLD2, DDX10, DENND2B, DENND5A, EDNRB, EEF1A1, EEF1B2, EGR1, EHBP1, EIF4A1, EIF4B, EIF4G2, EIF4G3, EIPR1, EMP3, EPB41L3, ERBB3, ETFB, FASN, FBXO32,
FBXO7, FKBP1A, FRMD6, GAB2, GDF15, GNAI2, GNAS, GNB1, GPI, GPM6B, GSK3B, GTF2F2, H1-0, HERC1, HEXB, HJURP, HK1, HMG20B, HMMR, HNRNPM, HPCAL1, HSP90AB1, IFITM2, IFITM3, IGF2BP2,
IGF2R, IGFBP7, IGSF11, IGSF3, IL1RAPL1, IL24, ITGB1, ITGB5, JARID2, JUND, KIF20A, KLF6, LAMA1, LAMC1, LAPTM4B, LARGE1, LDHA, LDLR, LPP, LYN, M6PR, MELK, MFSD12, MID1, MITF,
MRPL23, MSH3, MSN, MT2A, MTCL2, MTOR, MYH10, MYH9, MYL12A, NAV1, NAV2, NBPF10, NBPF9, NCKAP1, NCOR2, NDUFAF2, NPC2, NRIP1, NUCB1, OAZ1, OCA2, PACSIN2, PALLD, PBX3, PCBP1,
PCBP2, PCCB, PCLAF, PFKFB4, PFN1, PGM1, PHLDA1, PKM, PLOD3, PLP1, PMP22, PPA1, PRAME, PRC1, PRKCD, PRPF8, PRRC2C, PSMB7, PTK2, PTPRM, PUM1, RAB11A, RACGAP1, RAI14, RALB,
RANGAP1, RAPGEF6, RBMS1, RENBP, RERE, RN7SL1, RPL12, RPL21, RPL24, RPL26, RPL3, RPL38, RPL39, RPL41, RPS11, RPS12, RPS27, RPS27A, RPS3, RPS4Y1, RPS6KA2, RTF2, RTN4, RUVBL2, RYK,
SACK1D, SAMM50, SCARB1, SCARB2, SEPTIN9, SGK1, SH2B3, SH3BGRL3, SH3PXD2A, SLC25A5, SLC35B2, SLC43A3, SLC44A1, SLC71A2, SLC7A5, SMS, SNCA, SND1, SNRPB2, SORT1, SOX10, SPCS1, SPIRE1, SPRY1, SPRY4,
SPTBN1, SRSF9, SSBP3, ST3GAL5, STAU1, STK24, SUMO2, SUN1, SUN2, TAGLN2, TANC1, TAX1BP1, TBC1D14, TBCA, TECR, TENM3, TEX2, THBS2, TIMP3, TMEM179B, TMEM205, TMEM69, TNFRSF19, TNFRSF21, TNS3,
TOP2A, TOP2B, TPM1, TPP1, TPX2, TRAF3IP2, TRIB2, TRIM44, TRRAP, TSHZ1, U2SURP, UBA3, UBE2C, UCN2, UQCRC1, VCX3B, VGF, VIM, VKORC1, VMP1, WFDC1, XRCC6, ZFHX3, ZMIZ1, ZMYND8,
ZNF106
